Organism: Homo sapiens
Source: Harmonizome dataset LINCS L1000 CMAP Signatures of Differentially Expressed Genes for Small Molecules
Set type: small molecule perturbation
Association: gene-small molecule associations by differential expression of gene following small molecule perturbation
Measurement: gene expression by L1000 assay

Increased expression (77):
- CYBRD1 (cytochrome b reductase 1)
- PHLDA1 (pleckstrin homology like domain family A member 1)
- NEAT1 (nuclear paraspeckle assembly transcript 1)
- MAGEA3 (MAGE family member A3)
- TPP1 (tripeptidyl peptidase 1)
- AKR1B10 (aldo-keto reductase family 1 member B10)
- H2AC25 (H2A clustered histone 25)
- SERPINB5 (serpin family B member 5)
- GDF15 (growth differentiation factor 15)
- GLRX (glutaredoxin)
- HMOX1 (heme oxygenase 1)
- ITGA6 (integrin subunit alpha 6)
- ADO (2-aminoethanethiol dioxygenase)
- HSPA6 (heat shock protein family A (Hsp70) member 6)
- TNIK (TRAF2 and NCK interacting kinase)
- KYNU (kynureninase)
- HMGA2 (high mobility group AT-hook 2)
- ANPEP (alanyl aminopeptidase, membrane)
- CHI3L1 (chitinase 3 like 1)
- NQO1 (NAD(P)H quinone dehydrogenase 1)
- SLC7A11 (solute carrier family 7 member 11)
- ABCB6 (ATP binding cassette subfamily B member 6 (LAN blood group))
- DMBT1 (deleted in malignant brain tumors 1)
- AKR1C2 (aldo-keto reductase family 1 member C2)
- STK10 (serine/threonine kinase 10)
- ADAMTS5 (ADAM metallopeptidase with thrombospondin type 1 motif 5)
- MCOLN1 (mucolipin TRP cation channel 1)
- CTSL (cathepsin L)
- SRGN (serglycin)
- DUSP6 (dual specificity phosphatase 6)
- ADGRE5 (adhesion G protein-coupled receptor E5)
- KCNJ2 (potassium inwardly rectifying channel subfamily J member 2)
- HSPA1A (heat shock protein family A (Hsp70) member 1A)
- ABHD4 (abhydrolase domain containing 4, N-acyl phospholipase B)
- C5AR1 (complement C5a receptor 1)
- MLLT11 (MLLT11 transcription factor 7 cofactor)
- AKR1C1 (aldo-keto reductase family 1 member C1)
- 1060P11.3
- GATA3 (GATA binding protein 3)
- CBR1 (carbonyl reductase 1)
- SPP1 (secreted phosphoprotein 1)
- NTRK2 (neurotrophic receptor tyrosine kinase 2)
- CTSD (cathepsin D)
- SQSTM1 (sequestosome 1)
- EMC3 (ER membrane protein complex subunit 3)
- PLEKHM1 (pleckstrin homology and RUN domain containing M1)
- DNAJC12 (DnaJ heat shock protein family (Hsp40) member C12)
- DACH1 (dachshund family transcription factor 1)
- HTATIP2 (HIV-1 Tat interactive protein 2)
- CDKN1A (cyclin dependent kinase inhibitor 1A)
- GPC1 (glypican 1)
- SLC38A1 (solute carrier family 38 member 1)
- PDE4DIP (phosphodiesterase 4D interacting protein)
- CEBPB (CCAAT enhancer binding protein beta)
- NCF2 (neutrophil cytosolic factor 2)
- KRT6B (keratin 6B)
- CCND1 (cyclin D1)
- BTG1 (BTG anti-proliferation factor 1)
- ETV5 (ETS variant transcription factor 5)
- ALAS1 (5'-aminolevulinate synthase 1)
- DDIT3 (DNA damage inducible transcript 3)
- MCL1 (MCL1 apoptosis regulator, BCL2 family member)
- SHC1 (SHC adaptor protein 1)
- G6PD (glucose-6-phosphate dehydrogenase)
- CD55 (CD55 molecule (Cromer blood group))
- PLIN2 (perilipin 2)
- AQP9 (aquaporin 9)
- GAL (galanin and GMAP prepropeptide)
- HMGCS2 (3-hydroxy-3-methylglutaryl-CoA synthase 2)
- RB1CC1 (RB1 inducible coiled-coil 1)
- COPA (coat protein complex I subunit alpha)
- WIPI1 (WD repeat domain, phosphoinositide interacting 1)
- SNAI2 (snail family transcriptional repressor 2)
- NPC1 (NPC intracellular cholesterol transporter 1)
- AKR1C3 (aldo-keto reductase family 1 member C3)
- S100P (S100 calcium binding protein P)
- CIAO3 (cytosolic iron-sulfur assembly component 3)

Decreased expression (72):
- NREP (neuronal regeneration related protein)
- ATP1B1 (ATPase Na+/K+ transporting subunit beta 1)
- MYBL2 (MYB proto-oncogene like 2)
- LTB (lymphotoxin beta)
- CFLAR (CASP8 and FADD like apoptosis regulator)
- GALNT3 (polypeptide N-acetylgalactosaminyltransferase 3)
- RDX (radixin)
- VCAM1 (vascular cell adhesion molecule 1)
- EPHA3 (EPH receptor A3)
- EFEMP1 (EGF-like fibulin extracellular matrix protein 1)
- SELE (selectin E)
- CCL2 (C-C motif chemokine ligand 2)
- CTSH (cathepsin H)
- AQP3 (aquaporin 3 (Gill blood group))
- LRIG1 (leucine rich repeats and immunoglobulin like domains 1)
- CSRP2 (cysteine and glycine rich protein 2)
- POLE2 (DNA polymerase epsilon 2, accessory subunit)
- MGP (matrix Gla protein)
- FOLR1 (folate receptor alpha)
- ACKR3 (atypical chemokine receptor 3)
- BIRC3 (baculoviral IAP repeat containing 3)
- CENPU (centromere protein U)
- IGKC (immunoglobulin kappa constant)
- PFKFB3 (6-phosphofructo-2-kinase/fructose-2,6-biphosphatase 3)
- CDKN2C (cyclin dependent kinase inhibitor 2C)
- SOX4 (SRY-box transcription factor 4)
- CYB5A (cytochrome b5 type A)
- TACSTD2 (tumor associated calcium signal transducer 2)
- FARP1 (FERM, ARH/RhoGEF and pleckstrin domain protein 1)
- PXMP2 (peroxisomal membrane protein 2)
- BLNK (B cell linker)
- RELB (RELB proto-oncogene, NF-kB subunit)
- HILPDA (hypoxia inducible lipid droplet associated)
- NFKBIA (NFKB inhibitor alpha)
- CELSR1 (cadherin EGF LAG seven-pass G-type receptor 1)
- IGL (immunoglobulin lambda locus)
- NEDD9 (neural precursor cell expressed, developmentally down-regulated 9)
- TNFAIP3 (TNF alpha induced protein 3)
- ADAMTS1 (ADAM metallopeptidase with thrombospondin type 1 motif 1)
- SFRP1 (secreted frizzled related protein 1)
- SHROOM2 (shroom family member 2)
- C3 (complement C3)
- BHLHE40 (basic helix-loop-helix family member e40)
- CYTH1 (cytohesin 1)
- PLOD2 (procollagen-lysine,2-oxoglutarate 5-dioxygenase 2)
- SYNE2 (spectrin repeat containing nuclear envelope protein 2)
- C7 (complement C7)
- FBLN5 (fibulin 5)
- PCCB (propionyl-CoA carboxylase subunit beta)
- LMNB1 (lamin B1)
- TCL1A (TCL1 family AKT coactivator A)
- JCHAIN (joining chain of multimeric IgA and IgM)
- CAV2 (caveolin 2)
- CCL20 (C-C motif chemokine ligand 20)
- ADRB2 (adrenoceptor beta 2)
- TNFAIP8 (TNF alpha induced protein 8)
- ENPP2 (ectonucleotide pyrophosphatase/phosphodiesterase 2)
- MATN2 (matrilin 2)
- CST6 (cystatin E/M)
- PODXL (podocalyxin like)
- IGHM (immunoglobulin heavy constant mu)
- IGFBP3 (insulin like growth factor binding protein 3)
- CCL19 (C-C motif chemokine ligand 19)
- TSPAN6 (tetraspanin 6)
- EDN1 (endothelin 1)
- ADGRG1 (adhesion G protein-coupled receptor G1)
- CH25H (cholesterol 25-hydroxylase)
- GPX3 (glutathione peroxidase 3)
- DLGAP5 (DLG associated protein 5)
- ICAM1 (intercellular adhesion molecule 1)
- AUTS2 (activator of transcription and developmental regulator AUTS2)
- NXN (nucleoredoxin)

Set: BRD-A24396574_celastrol_HA1E_24_h_0.37_um
